Organism: Homo sapiens
Source: Harmonizome dataset CMAP Signatures of Differentially Expressed Genes for Small Molecules
Set type: small molecule perturbation
Association: gene-small molecule associations by differential expression of gene following small molecule perturbation
Measurement: gene expression by microarray

Increased expression (100):
- ABCB6 (ATP binding cassette subfamily B member 6 (LAN blood group))
- ADGRB2 (adhesion G protein-coupled receptor B2)
- AGFG2 (ArfGAP with FG repeats 2)
- APBB2 (amyloid beta precursor protein binding family B member 2)
- APOE (apolipoprotein E)
- ARMCX4 (armadillo repeat containing X-linked 4)
- ARPP21 (cAMP regulated phosphoprotein 21)
- ATF5 (activating transcription factor 5)
- ATXN3L (ataxin 3 like)
- C11orf16 (chromosome 11 open reading frame 16)
- CACNA1G (calcium voltage-gated channel subunit alpha1 G)
- CACNB4 (calcium voltage-gated channel auxiliary subunit beta 4)
- CD24 (CD24 molecule)
- CD28 (CD28 molecule)
- CD96 (CD96 molecule)
- CDHR5 (cadherin related family member 5)
- CDKN1C (cyclin dependent kinase inhibitor 1C)
- CDS1 (CDP-diacylglycerol synthase 1)
- CMKLR2 (chemerin chemokine-like receptor 2)
- COL14A1 (collagen type XIV alpha 1 chain)
- COL1A2 (collagen type I alpha 2 chain)
- COL5A1 (collagen type V alpha 1 chain)
- DAZL (deleted in azoospermia like)
- DGCR5 (DiGeorge syndrome critical region gene 5)
- DKK3 (dickkopf Wnt signaling pathway inhibitor 3)
- DOCK5 (dedicator of cytokinesis 5)
- DST (dystonin)
- ELK3 (ETS transcription factor ELK3)
- EPHB1 (EPH receptor B1)
- FGFR2 (fibroblast growth factor receptor 2)
- GABBR2 (gamma-aminobutyric acid type B receptor subunit 2)
- GATA6 (GATA binding protein 6)
- GLE1 (GLE1 RNA export mediator)
- GRHL2 (grainyhead like transcription factor 2)
- GRK4 (G protein-coupled receptor kinase 4)
- GZMK (granzyme K)
- HAPLN1 (hyaluronan and proteoglycan link protein 1)
- HLA-DPA1 (major histocompatibility complex, class II, DP alpha 1)
- HNF1B (HNF1 homeobox B)
- HSD17B1 (hydroxysteroid 17-beta dehydrogenase 1)
- HTR7P1 (5-hydroxytryptamine receptor 7 pseudogene 1)
- IGHG1 (immunoglobulin heavy constant gamma 1 (G1m marker))
- IL13 (interleukin 13)
- JPH3 (junctophilin 3)
- KANSL3 (KAT8 regulatory NSL complex subunit 3)
- KCND3 (potassium voltage-gated channel subfamily D member 3)
- KCNN1 (potassium calcium-activated channel subfamily N member 1)
- LAMB2 (laminin subunit beta 2)
- LDHAL6B (lactate dehydrogenase A like 6B)
- LENEP (lens epithelial protein)
- LIMCH1 (LIM and calponin homology domains 1)
- LLGL1 (LLGL scribble cell polarity complex component 1)
- LZTS1 (leucine zipper tumor suppressor 1)
- MB (myoglobin)
- MDK (midkine)
- MNMIP1 (manchette microtubule inner protein 1)
- MTMR7 (myotubularin related protein 7)
- MTOR (mechanistic target of rapamycin kinase)
- MTSS1 (MTSS I-BAR domain containing 1)
- MYL4 (myosin light chain 4)
- MYO1B (myosin IB)
- NEFM (neurofilament medium chain)
- NEUROD1 (neuronal differentiation 1)
- OCLN (occludin)
- ORC5 (origin recognition complex subunit 5)
- PCSK6 (proprotein convertase subtilisin/kexin type 6)
- PDE4DIP (phosphodiesterase 4D interacting protein)
- PLEKHS1 (pleckstrin homology domain containing S1)
- PLSCR3 (phospholipid scramblase 3)
- PPFIA2 (PPFI scaffold protein A2)
- PRELP (proline and arginine rich end leucine rich repeat protein)
- PTGER1 (prostaglandin E receptor 1)
- RARRES2 (retinoic acid receptor responder 2)
- RASGRF1 (Ras protein specific guanine nucleotide releasing factor 1)
- RBFOX1 (RNA binding fox-1 homolog 1)
- RBPMS (RNA binding protein, mRNA processing factor)
- ROCK2 (Rho associated coiled-coil containing protein kinase 2)
- RPS6KA6 (ribosomal protein S6 kinase A6)
- SEC14L1 (SEC14 like lipid binding 1)
- SEMA4G (semaphorin 4G)
- SEMA6A (semaphorin 6A)
- SEZ6L (seizure related 6 homolog like)
- SLC16A2 (solute carrier family 16 member 2)
- SMR3B (submaxillary gland androgen regulated protein 3B)
- SPINK5 (serine peptidase inhibitor Kazal type 5)
- SPTLC3 (serine palmitoyltransferase long chain base subunit 3)
- SSTR2 (somatostatin receptor 2)
- STAB1 (stabilin 1)
- SUPT20H (SPT20 homolog, SAGA complex component)
- TAPT1 (transmembrane anterior posterior transformation 1)
- TAT (tyrosine aminotransferase)
- TCF7L2 (transcription factor 7 like 2)
- TEX28 (testis expressed 28)
- TFAP2A (transcription factor AP-2 alpha)
- TOX3 (TOX high mobility group box family member 3)
- TRPM1 (transient receptor potential cation channel subfamily M member 1)
- VPS53 (VPS53 subunit of GARP complex)
- WWTR1 (WW domain containing transcription regulator 1)
- ZNF440 (zinc finger protein 440)
- ZNF442 (zinc finger protein 442)

Decreased expression (100):
AACS, ABHD14A, ABHD17B, ADAMTS1, AGPAT3, AKTIP, ARAP3, ASAP1, ASPSCR1, ASRGL1, B3GNT2, BOLA1, C1orf216, CCDC88C, CCNB1, CDT1, CHEK2, CLK4, COPS7B, CX3CR1, DBR1, DDX31, DENND4A, DGAT1, DNAJC3,
DOLK, DOLPP1, DRAM1, ELP5, ERAP2, EXOC5, F13A1, FBXO3, GDE1, GOLPH3, GPALPP1, GTF2H2B, H2AC25, HAUS6, IMPACT, INHBE, INPP5E, ISOC1, KIAA0753, KIF23, LMAN1, MAP1S, MCRS1, MED22, METTL1,
METTL8, MINDY3, NDUFAF7, NEAT1, NOD1, NUBPL, OCEL1, PBK, PCYOX1, PEPD, PLA2G12A, POGLUT1, PPIP5K1, PPP2R1A, PRDM13, PRKRA, PSAT1, PUS7L, QTRT1, RHBDF2, RHOBTB1, RINT1, RPAP3, RPP25, RRN3,
RWDD2B, SIPA1, SIRAL2, SLC25A28, SLC38A12, SMPDL3A, SPIN1, SPRYD7, TASP1, TBC1D17, TIMM50, TMEM268, UNC93B1, VPS37B, VPS54, WASHC5, WDR37, XKR8, YKT6, ZFYVE16, ZHX2, ZNF232, ZNF273, ZNF33B, ZNF813

Set: cefalotin-2517
